Set: Situ Capture Biotinylated Dcas9 GSE88817 2
Species: Homo sapiens
Database: Enrichr library RNAseq Automatic GEO Signatures Human
Study: GSE88817
Set type: genes differentially expressed between conditions of a GEO RNA-seq study

Up-regulated or higher (250):
PHLDA1, TFRC, EGR1, GNL3, PPFIBP1, BST2, PJA2, CMBL, AP1S2, ANXA4, LRRC4B, RNF139, NOP2, CSF1, MS4A2, IGDCC4, PPP1R10, COPS7A, GBP5, CHORDC1, PLCB2, MAPRE2, WDR26, MS4A6A, IRAG2,
MYO3B, TPT1, CD59, TATDN1, HECA, STRAP, TMEM65, TBX15, CHD4, SEMA4D, PBX1, PPIP5K2, SLC27A2, RNASET2, TRIM67, VANGL2, M6PR, NFATC3, EIF4A2, MAN2A1, PTPRC, WASHC5, FCGR2A, LPCAT1, IGFBP4,
GDF11, PIK3C2B, CCT3, CDCP1, ADGRE2, CORO1A, MT2A, ARRDC4, ZHX1, ZNF692, MME, FKBP4, C12orf57, HSP90AB1, DNAJA1, HSPB1, TSC22D1, FAM171A1, CD84, MAGEC1, TDRD3, LGALS3BP, SLC5A3, PLAGL1, ACSM3,
CD53, SLC40A1, ATF7IP2, EIF4A1, PRPF38B, FADS3, PRDM9, FADS1, MARCHF1, LGALS12, REN, TYW2, PTPRF, APOBR, HDC, LYZ, P4HA1, LPAR5, SRGN, SP6, RPS27, ITM2B, GMFG, FAR2, DHCR24,
ZNF595, LAPTM4A, EPHB6, GNG12, SCART1, CSF2RB, CLEC2B, TMEM212, TFPI, NDUFB9, FYN, CCND1, ARPC2, AHNAK, RPL26, SLAMF6, HSP90AA1, THBS1, EFR3A, NEO1, LAMB3, CD300A, PLEK, MS4A3, SPN,
HSPH1, UTRN, CDKN1A, LAPTM5, IL6ST, MEF2D, GPRC5C, DNAJB1, SQLE, DUXAP9, SERPINH1, BTN2A2, IVNS1ABP, LY6E, KIT, DERL1, TRPV2, ADAM19, CD276, HSPA1B, PKM, ICOSLG, SUCO, MBOAT7, RNF145,
GBP2, DOCK2, IRF2BP2, BHLHE40, RAB27B, STXBP5, GFOD1, PTGS1, ANGPT1, SMIM3, RALGPS2, WDR3, BTN3A1, SPX, ARHGDIB, GBP4, PPP3CA, IQGAP2, CPNE1, TOP2B, VWDE, SH3BGRL3, NTRK1, P2RX1, LAIR1,
SPARC, ZNF121, PYGL, ACSL4, CTSA, ARAP3, CFH, CD47, SIGLEC6, SELENOP, MYO1F, DHX9, CMTM6, HIVEP2, KCNK5, PPARD, SF3B3, HSPA8, EVI2B, TNFSF9, CAP1, RPL36A-HNRNPH2, NPL, CALB1, CD44,
TGFB1, WIPF1, STOM, TAFA2, MUC15, ARHGEF6, FAM107B, F11R, APOE, CLEC11A, CD69, ITGA2B, CD46, NNMT, TSR1, BTN3A2, SOD1P3, HSPE1, DIRAS3, PTPN22, SLC12A7, ITGB2, CHML, ITGB5, NIN,
STING1, ARHGAP25, CD52, ARHGAP9, FAM91A1, TMT1A, TRMT1, TCN1, SESN3, ETS1, TXNIP, CELF2, HSPA1A, DLK1, CTNNB1, SGK1, ADCY6, HLA-E, CD82, SLC2A3, LCP2, ATP2B4, CDH12, SELPLG, TPP1

Down-regulated or lower (250):
AARS1, ABRAXAS1, ADCK2, ADD2, ADGRA2, AGBL5, AKNA, AKR1C1, AKR1C2, ALDH1A1, ALDH1A2, ALDH1L2, ANAPC16, ANP32B, ANXA1, AP3M2, ARF5, ARG2, ARHGAP19, ASF1B, ASH2L, ASNS, ATF5, ATP6V1F, BEX2,
BLVRB, BRCA1, CALR, CBS, CBX5, CCDC152, CCNA2, CD24, CDC45, CDCA7, CDT1, CENPE, CENPH, CEP164, CHLSN, CIT, CLGN, COPZ1, CORO7, COTL1, CPZ, CT45A10, CTH, CTNNA1, CTNNBIP1,
CTTN, CUX1, CYFIP2, DCHS2, DCTN2, DDIT3, DDIT4, DHFR, DMXL2, DOCK8, ECI1, EHD2, EIF1, EIF2S3, EIF4H, EPB41, EPPK1, ESPL1, ESYT1, EXOSC9, EZH2, FAM178B, FANCI, FAXDC2, FECH,
FLNC, FLOT2, FN1, FOXH1, FTH1, GAB2, GARS1, GCAT, GDF15, GGCT, GHITM, GINS2, GOLGA2P7, GYPA, GYPE, H1-10, H2AZ1, HDAC6, HECW2, HIP1, HK1, HMBS, HMGB2, HMGB3, HOXB9,
HSPA5, HYOU1, ICA1, ID3, IDH1, IDH2, IGF1, IL20RB, IQSEC2, IRAK1, ITM2A, ITPKA, KCNH2, KIF2C, KIF5A, KLHDC7B, KLHDC8B, KMT5A, LAMB1, LAMP3, LONP1, LTK, MAGI1, MAP1LC3B, MCM2,
MCM3, MCM7, MKNK2, MLH1, MLXIPL, MND1, MOCS1, MPP1, MT-ND4, MTHFD2, MTND4P12, MYBL2, MYCL, MYO1D, NBAS, NCAPG, NCAPG2, NCAPH, NKIRAS2, NMU, NONO, NSD2, NUDT3, NUP62CL, ORC1,
P4HB, PAICS, PAN2, PAQR8, PAX6, PC, PCLAF, PDE4DIP, PHGDH, PIEZO1, PLA2G12A, PLCXD1, PLRG1, POLD1, POLD2, POLE, PPM1E, PRC1, PREPL, PRIM1, PRKAR2A, PRKAR2B, PRKCB, PRR11, PSMC3IP,
PTPN7, PTPRH, RAB27A, RBCK1, RBM3, RBM41, RCC2, RCCD1, RELN, RFC1, RFK, RHAG, RIPOR3, RRM1, RTN4, S100P, SACK1A, SAE1, SAT1, SCG3, SDC3, SEPTIN8, SERPINC1, SESN2, SH3BGR,
SHMT2, SIRT2, SKA1, SLC25A42, SLC31A1, SLC43A3, SLC68A1, SLC6A9, SLC7A8, SMC1A, SPAG5, SPC24, SPHK1, SPRR2D, SPTA1, SPTB, SPTBN2, SRP72, SSX1, SSX3, STAT5A, STAT5B, STMN1, TBC1D14, TCEA1,
TES, TGM2, THRA, TIMELESS, TK1, TLCD4, TMEM106C, TNFAIP3, TNNT1, TOP2A, TRIB3, UNC119B, UNC5B, UROD, VAT1, VBP1, VEGFA, VHL, VPS13D, WARS1, WI2-1896O14.1, YARS1, YIF1B, ZDHHC4, ZWINT
